AH-11110
Homo sapiens, Enrichr library LINCS L1000 Chem Pert Consensus Sigs

Set type: genes differentially expressed after treatment with a drug or compound
Resource: https://maayanlab.cloud/sigcom-lincs/#/Download

Up-regulated or higher (249):
PPBP, TAL1, GJB1, TGIF1, TAPBP, HSD17B6, MST1, UMOD, CXCL13, DPY19L4, SLC14A1, POLE2, NR2F1, THBS2, CORO1A, GCH1, LOXL1, HBD, PLEKHF2, SPOCK2, CD58, GYPC, ZNF107, CCNA2, HAMP,
KIF5C, CYP3A5, KLK6, SOX10, SAMSN1, CSRP1, MINPP1, KLF1, MAT2B, FZD10, GPR137B, CALR, TM4SF1, TMEM158, HTRA1, ARG1, HAT1, ZNF580, BAX, SINHCAF, GGH, SF3A2, CD99, CEP68, OXTR,
TGM2, DPEP1, TUBA4A, SORL1, SH3BGRL, CERK, DKK4, PAH, HPD, UGT2B28, BGN, BPHL, IL32, ITM2C, HBB, NUP153, EAF2, PALLD, PTPRE, GABRP, SEMA4D, ESR1, CXCL9, COTL1, SRGN,
POU2AF1, PLAT, TMEM14A, CDH1, DNAJC6, ARHGEF3, ELF5, ATOX1, KLK10, HSPA13, EIF1AY, CCNI, DTL, HOPX, CXCL11, ACOT7, RPS4Y1, UXS1, PSMF1, ERLIN2, PTPRK, ALDOB, ASF1A, FASTKD1, CD53,
CD69, SMC1A, SUCLG2, LSM5, JPT2, PPDPF, RORA, AQP3, DERA, MICALL2, RAPGEF2, LTBP2, PSMD10, BBOX1, PRTN3, STEAP1, PRKCSH, RCAN1, LRRC17, SYNJ2, CHI3L1, PRKCA, NCOA2, NOTCH1, IARS2,
CEMIP, FGA, ALB, DAAM1, HOXB7, DCK, HS2ST1, MSLN, STAP2, AKAP11, CD74, CCDC28A, DNAJB2, DCXR, AGRN, PLG, SPTAN1, LTBP1, SPTSSA, TMEM176B, MREG, KRT23, YPEL5, TM7SF2, MMP12,
CAMK2N1, MUC5B, FGB, WWTR1, CD9, WASHC4, TARP, ARID5B, PLAU, CTSZ, STUB1, KDM5D, DUSP22, CDK14, RASGRP1, NEDD9, PDZK1IP1, HAL, CALML5, PIPOX, LYPD1, SOSTDC1, MAGEA3, FRMD4B, MSMO1,
SMS, COL18A1, ABI1, CD200, FGGY, CTSB, ARHGDIB, CST7, JCHAIN, IKBKE, APOM, CNOT4, MSMB, TNFSF4, EIF2AK1, FABP1, TMX4, MAGEA6, CD3D, EAPP, ALAS2, TFR2, OPN3, GZMB, CLIC4,
KATNBL1, SLC4A1, F2RL1, ST6GAL1, PLAAT4, MAL, MARCKSL1, CD55, ELF1, QPCT, TUBB2A, SEMA4C, IL2RG, CXCL2, RDH11, CCL5, RARRES2, CHL1, CD2AP, MICAL2, LTF, GCA, NT5E, SLC15A2, PDGFA,
DENND1B, UBE2J1, CST1, ZNF185, CRYBG1, NUP37, SORBS2, TMEM106B, SORD, DHRS2, AHSP, MMP11, PCK1, TSPAN8, NMI, MSN, COL4A5, NELL2, CLDN10, C1RL, ITIH2, CYP4A11, TMEM176A, BCHE

Down-regulated or lower (243):
STC2, CD36, TWIST1, BLCAP, LAMP5, CCN3, F3, TPM3, TIPARP, TFF3, TNNI2, ACTN2, MRPS30, RNASE1, ZBTB18, ZNF211, MYBPC2, ADIPOQ, TNNT3, EEF1A2, PYGM, IFI44, PDE10A, IQCK, KIF20A,
PLAAT3, P4HB, LYN, BEX3, MB, ZNF721, TOB1, CENPE, GRB7, FGR, EGFL6, PEG10, PARP1, DDX21, MN1, CD14, PEG3, NUP85, GOLGA8A, TNNT1, CARMIL1, SYNE1, COLEC12, ADGRL2, MYOT,
DMBT1, SFRP4, KAZN, FBLN1, AKR1C3, NQO1, KLHL41, FXYD3, QKI, GPC3, DCN, CTSK, AKR1B10, IPO13, ELAC2, TBX3, TPSB2, ACLY, MFAP5, BASP1, ADIRF, HCK, ALDH1A3, ZNF611, PIP,
ADAMTS5, MYBPC1, NXN, CCP110, CDV3, SCGB1D2, ZW10, SCGB2A1, SCGB2A2, PDLIM3, SCD5, ID1, CYP1B1, NR4A1, NOTCH2NLA, FXR1, TSC22D2, PAPSS2, CLEC3B, MYL2, CYP4B1, DNAJA3, TAF1D, IRX5, SFN,
VPS35, DDX42, DPT, AKR1B1, CCNL2, CFD, TNFAIP2, ENO3, COX7A1, ABCF1, TNNI1, ISG15, EDF1, ASPN, GPC4, FAM50A, EML1, REEP1, PCOLCE, SULT1C2, CDKN2C, GSR, KCNK3, RYR1, LGR5,
PRR11, ARHGAP44, IFIT1, SLC2A3, GJA1, ACSL1, MYH2, PPP1R3C, PLXDC1, CADM1, CBX1, HAUS2, NETO2, IFI44L, ADCY9, KCNJ2, SOX11, RPL10, TNNC1, ENPP2, F13A1, AHNAK, PTGIS, LOX, OPHN1,
TMC5, RFX5, CRYAB, MECOM, ASPH, STK10, LAMA4, TTN, MX1, PDLIM5, PDGFRL, HSPB8, MX2, ZNF106, CLEC2B, CD163, KRT19, CCN5, MAFB, TLR5, CCNB1, CASP2, OXA1L, CRIP1, CNN3,
IGFBP6, PDGFRA, ARMCX2, CEBPB, PCSK1, MRPS7, YBX3, PFKFB3, LAMC1, SLN, ATP2A1, ENAH, CSRP3, BICC1, MXRA7, FMOD, NR4A2, TPM2, ZBTB35, PAK1, PPARG, PDE4DIP, SSBP2, SERPINB2, ATF3,
EPHX1, TFPI2, LYVE1, FBLN2, OMD, MYOC, ACTA1, MYL1, PMM2, NUDT9, TMSB15A, CCNL1, ST3GAL5, LEFTY1, ZNF586, UNC13B, FIS1, GNA11, PSMD4, CRABP1, PITX1, ZNF395, TENT5A, PFN2, ELP1,
IFI6, TNNC2, LPCAT1, TRIM44, ZNF160, NPIPB3, CILP, SERPINF1, THBS4, TCN1, TPSAB1, FOSB, RBM6, LIMCH1, CRISP3, SEMA6A, VTCN1, CKM
